Gene list: PLTP
Species: Homo sapiens
Database: Harmonizome dataset LINCS L1000 CMAP CRISPR Knockout Consensus Signatures
Description: phospholipid transfer protein. The protein encoded by this gene is one of at least two lipid transfer proteins found in human plasma. The encoded protein transfers phospholipids from triglyceride-rich lipoproteins to high density lipoprotein (HDL). In addition to regulating the size of HDL particles, this protein may be involved in cholesterol metabolism. At least two transcript variants encoding different isoforms have been found for this gene. [provided by RefSeq, Jul 2008] (NCBI Entrez Gene Database, 5360)
Link: https://ncbi.nlm.nih.gov/gene/5360
Set type: gene perturbation
Association: gene-gene associations by differential expression of gene A following perturbation of gene B
Measurement: gene expression by L1000 assay

Increased expression (250):
MATN2, PLOD2, LYZ, VCAM1, TIMP4, PBX1, G0S2, PTP4A2, GATM, IL7R, ABCC3, AMIGO2, UGT2B28, GYG1, LCP1, KIF20A, PCK2, TMEM158, TSFM, CPS1, TPM2, ACKR3, HNRNPH3, ROBO1, CCL4,
THAP11, TFF1, GZMK, RASIP1, KYNU, RET, THBD, TGFB1I1, ENPP1, PRKCA, OLFM1, LRP8, PPBP, NAV2, CCL5, FZD1, BTF3P11, TNC, TFPI, GPX2, NTS, INSM1, DDX21, NKG7, NTRK2,
LMNB1, MMP12, RHOBTB1, RGS1, CAND1, SRGN, CXCL9, IRS1, ST3GAL1, PDLIM3, ZMYM2, TRPS1, FABP4, FRS2, RTN2, FERMT1, EPHB2, MGP, GZMB, PRF1, PDZRN3, HNMT, KLRK1, BCL2A1, XPOT,
DLEU1, IGFBP4, EREG, MBNL1, SORD, ADIRF, SLC39A6, SLC24A3, TNS3, PLK1, HSD11B1, SMAD6, LXN, DEPTOR, WNT5A, DEK, PRKD1, HBD, MACROD1, LEPR, HLTF, ABCB6, PLN, DNAJC12, H2AZ2,
TBC1D30, VLDLR, GZMA, RAB29, PIR, KANK1, KRT13, CXCL12, PDE10A, HS2ST1, SLC5A6, DKK1, EBAG9, SUB1, SYNM, SLCO1B3, MTCL1, KCNE4, PLCB4, FCER1G, HNRNPA3, CTSZ, EIF4E, MAP3K5, IGFBP1,
LGR5, KCNJ15, KLHL23, POGLUT2, STON1, SERBP1, EEF1A2, ALCAM, SPOCK2, SPCS3, GABRE, UGGT2, DEFA5, TLE2, RAB21, FBP1, NUCKS1, HMGB2, PHLDA1, KLRC3, RAD21, FCN1, SLC1A3, SEPTIN7, SLC25A37,
TYROBP, DMTF1, PIK3CB, KCTD3, LSM5, MYBL1, SLC22A4, LRP5, NES, PSTPIP2, AOPEP, MRPL3, HBB, EOGT, APOBEC3B, RXYLT1, FKBP10, KRT23, DKFZP586I1420, IFRD2, PRSS21, SLC25A13, CKAP2, SETD6, NEFH,
IPO5, CPQ, DERA, ZMIZ1, ZNF266, MTDH, MT1M, SNAI2, CYP4F3, PCSK1, CCNB2, AHSP, PDZK1, ITGAV, HNRNPA2B1, PDLIM5, FOXE1, SDC2, CA3, LOXL2, TGFBR3, YEATS4, SLC39A14, GSDME, IGFBP5,
CNOT2, SLC4A4, SERPINA1, PPP1R2, ZNF532, GTPBP8, TSPAN4, TBXA2R, ARL6IP1, RPA3, SLC12A8, CST3, NR2F1, WFDC1, RB1, SLC22A3, B3GALNT1, ASPM, TCF7, PHIP, ASB8, TFR2, NUP54, EMP2, BHMT,
MAN1A2, AKAP8, CHD9, EXOSC8, PMP2, DFFB, GAL, MPPED2, ADO, MORF4L1, ADAT1, GREM1, GZMH, KCND3, DES, GLYAT, CTSH, USP46, TARDBP, TMA16, XCL1, NMU, ATMIN, SLC16A4, STAG2

Decreased expression (249):
CHP1, TUBB2A, EMX2, SPON1, SCGB1A1, CASP10, MEF2C, GPNMB, TFPI2, GULP1, RNASE1, SELENOP, ATF3, BTG3, EFNA1, TCEAL9, F2RL1, DAPK1, ALDH1A1, TNFSF10, IL13RA2, RAB11FIP1, KLF4, DEFB1, EGR3,
FOXG1, KLF6, HPGD, MAGED1, MUC4, IFI27, WFDC2, TCTA, RETREG1, TSPAN1, PIGR, GPRC5A, CDKN1A, TUBA1A, CD59, CASP7, FIS1, AHCYL2, FAM3C, SCGB2A1, RBM3, NFATC3, HOXB2, AKAP12, CD55,
EMP1, TPSAB1, IFITM3, CCN2, ABCA8, ADH1B, ATP6V1F, CCND2, STX3, SERPINA5, GCNT3, GSTP1, GOLM1, PELI1, TSPAN8, MUC1, EGFL6, NLRP2, GNAS, SCNN1A, ENC1, JAM3, TMC5, PIP5K1B, SLC2A3,
S100A14, FEZ1, CLDN7, PTP4A1, LTF, AGR2, MYH10, CTSV, FXYD3, GARS1, HLA-DRA, FBXW7, YBX3, SLC34A2, EZR, NRN1, TUBB3, TRIP6, NPC2, HOPX, IRF6, VPS72, RAB11FIP2, PRSS8, UCHL1,
IFITM1, FGF13, HLA-DRB1, CXCL2, FOLR1, BEX4, SMAGP, SLPI, CTSK, HSD17B11, ECM1, SHC1, PMM2, ATP6V0D1, FN1, CILP, SFTPC, NEAT1, SFTPB, HMOX1, SPINK5, EIF5A, AKR1C3, ITM2C, FRMD4B,
STXBP6, MCL1, RTP4, TP53BP2, SLC12A7, DLK1, ATP6V1D, SPTSSA, SFTPA2, NPTX2, GPX1, PON2, APOD, SYT1, CELF2, GSTA4, ZNHIT1, CD52, CLTA, PRAME, PNMA8A, KLK5, LAMA2, IFITM2, CCL20,
CYB5R1, DUSP5, MSMB, LAMP3, XIC, OAS2, DRC9, SC5D, CTNNA1, POU2AF1, JAG1, TUBB4B, PEG10, H2AC25, RRAGD, FAR2, RCAN2, IFI6, FUCA1, RHOB, MLF2, CYP4B1, SSX1, JPT1, PGC,
CD34, PMAIP1, MAL, P4HA2, GEM, IL6R, ABHD4, SQSTM1, IFIH1, MUC5B, TAGLN2, PDP1, SLC44A4, FST, BPIFA1, ARPC1A, OXA1L, ATP5PF, SPP1, ITGA6, TRIM22, EFHC2, NXN, RTL8C, SPINK2,
SULT1C2, CEACAM7, MICB, UBE2L6, RANBP9, SPTBN1, ETHE1, PSEN1, FAM30A, USP18, ALDH1A2, APLP2, CLIC5, RBM47, GOT1, CRIP1, GDE1, VWA5A, PSAP, CLEC3B, NEU1, ACAT1, MX1, NR4A1, FGF9,
GNAO1, TPPP3, DNTT, BLNK, ENPP2, KLK11, EGR1, SIRT3, LIF, TFAP2C, GPC3, IARS2, UGP2, NPY, UBAP2L, CD74, GLRX, TAX1BP3, MICAL2, ALOX15B, DHRS9, PLK2, MPC2, COL21A1
